Gene set: AB-98-HT45_0.01uM
Species: Homo sapiens
Database: Harmonizome dataset NIBR DRUG-seq U2OS MoA Box Gene Expression Profiles
Description: Dose=0.01uM, Capsaicin, Vanilloid receptor agonist targeting TRPV1 (Novartis, 1548943)
Link: https://pubchem.ncbi.nlm.nih.gov/compound/1548943
Set type: drug perturbation
Association: gene-drug perturbation associations by differential expression of gene following drug perturbation
Measurement: gene expression by RNA-seq

Decreased expression (1):
- SLC25A3 (solute carrier family 25 member 3)
